Gene set: Oglemilast
Species: Homo sapiens
Database: Enrichr library LINCS L1000 Chem Pert Consensus Sigs
Set type: genes differentially expressed after treatment with a drug or compound
Resource: https://maayanlab.cloud/sigcom-lincs/#/Download

Up-regulated or higher (247):
RNF38, PPP2R5E, SPP1, SPINK1, ORC1, SLC2A10, MDFIC, MAF, CEP57, GATM, EYA1, ITIH5, ARG2, MCAM, TENT4A, SST, EMCN, SC5D, ARMC9, AGTR1, RTN2, MTUS1, IARS2, PDIA3, RRS1,
SCGB1D2, SOBP, SGCB, TPBG, LRIG1, SCD, HOXD1, MYOC, PCCB, AOX1, RPS4Y1, MX2, ERBB3, TCN1, LPL, ANXA3, ERBIN, KRT23, ARMCX2, BST2, FOXF1, RHOBTB1, E2F8, MX1, PTGIS,
EFEMP1, ZNF532, SLC4A4, ZBTB10, RBBP8, ACKR3, ANP32E, CYP4B1, NR3C1, LIMCH1, CADM1, ARCN1, FABP4, IFI44L, GSTA1, CCNG2, GRB14, TOX3, TCEA1, RARRES2, PDGFRL, PLAT, INPP4B, LY6E, ZNF331,
CFD, BDH2, HMG20A, COPS5, ITGA4, HDDC2, MID1IP1, GAS2, PLAAT3, CAP2, GREB1, SMAD4, PTGER4, PIEZO2, FAM13A, KIF14, PEG3, HNRNPA1, SLC39A6, CPB1, CPE, ENPP2, CHD7, ANKS1A, VEZF1,
LUM, SLC6A8, CD40, MPO, THBS2, MMD, KRT8, MATN2, CILP, ROBO1, GLI3, DNMT3A, TRIB3, SEC31A, HNRNPA2B1, LXN, EEF1A2, FTO, SORL1, DNM1L, PLPP3, FLT1, CREBZF, NDUFAF4, PJA1,
PCOLCE2, CDC20, DEPP1, ZNF423, MMP2, TMEM47, SUPV3L1, HMGB3, ECHDC3, FASN, PPP3CA, CRABP1, FLRT3, COL15A1, PHKA2, TRAM1, ARNT2, ABCA8, IVNS1ABP, TOP2A, NRP1, LSP1, SIX2, CTSC, CA2,
DACT1, DCT, CCNB1, MTHFD1, TMSB15A, RPA3, TRMT11, HAL, RNF139, B3GALNT1, DDR2, FAM114A1, KCNJ15, FBLN1, PTPRM, AHCYL1, SETBP1, OGN, MN1, ZNF395, TOP2B, HSD11B1, CD200, CD36, TRIM22,
GULP1, NOTCH3, MME, WASF1, CTSG, PDGFD, PENK, MS4A3, SLC19A2, PRDX2, NARS2, HLTF, DCLK1, ADIPOQ, UBE2E1, TIAM1, RAB38, TSEN2, F13A1, IFIT1, DAAM2, RIPK2, CNN3, CYB5A, ARHGAP32,
ESRP1, ATP1A2, KDELR3, FNBP1L, ZNF586, PDE10A, ISG15, GPATCH8, ACAT2, TMED7, PLA2G12A, TESK1, ADIRF, ASPH, STAP1, SLC1A4, SCUBE2, AGT, PFN2, PPARG, PDZRN3, ZNF281, DCN, RFTN1, PON3,
STT3A, FGFR2, CACYBP, CRABP2, ZFHX4, WWC3, GLT8D2, DPP4, WAC, S100P, WSB1, SLC14A1, ISOC1, NCAPD3, WIPF1, FADS2, DPYD, ADGRL2, FOXA1, FOXF2, PLA2G4A, RHOBTB3

Down-regulated or lower (246):
DSG3, NRIP3, GATA2, MT1E, JAG1, PI3, CLCN3, CEMIP, NPTX2, CSTA, CAVIN1, RELB, ELF3, RBM3, SLPI, DNAJC6, DSP, RAMP1, TGFBI, GSTP1, CXCL2, CD320, LCN2, IKBKE, ELK3,
MT1F, SFXN3, BAD, CXCL3, TNFRSF1B, RRAS2, SEMA4D, RUBCNL, ZBTB38, DYNLL1, SELENBP1, NANS, NRN1, APLNR, PNKP, PPBP, MAMLD1, NUDT11, PDLIM1, TBC1D2, PDZK1IP1, MICAL2, EMP1, BCL3, CLDN3,
NOX1, TXNIP, ATOX1, SNAP25, KRT6B, PIM1, CTSB, CD7, FRAT2, CD59, ZNF185, RRAS, SDC4, SLC25A14, CEACAM5, BUD23, IL6R, HTRA1, PLAU, LLGL2, AMACR, GAS6, NDRG2, GLTP, WEE1,
SPINK2, LY75, CX3CR1, TRPM4, SEL1L3, CLDN4, EPN2, HMOX1, LGALS9, SERPINB5, OGDH, BIN1, TNFSF10, TRIOBP, PERP, MMP7, CXCL8, FGF13, TSPO, CIAO3, ARHGAP22, CD27, WT1, SOSTDC1, NEFM,
TGFA, C2, COG7, TPPP3, IL32, DRC9, EGR1, HSPB1, KRT6A, SLC44A4, HLA-C, PGAM1, ABHD4, GAP43, NELL2, ITGA6, TSC22D1, SERPINA1, FOSL1, PTGES2, TCEAL9, LAMA3, SLC31A2, FDXR, SLC15A2,
PYGB, HEPH, TBCD, BIRC3, MXRA7, GABRP, PDHX, AOC1, CASP10, ADGRE5, KLF4, CDC37, STUB1, PIM2, PRR5L, CAPNS1, CLDN8, TNFAIP3, IRS2, KRT16, TXNDC9, KLF10, AQP3, PADI2, SERHL2,
HPCAL1, HSPH1, SLC25A11, FAR2, TGM2, CCRL2, DUSP5, CXCL5, RGS4, CCN1, INPP5F, SMAGP, SAT1, HAMP, PIP5K1B, SLC1A3, FAM171A1, LST1, MAFB, ECM1, ACTN4, XYLT1, CALML4, IL2RG, COMT,
SLA, FBLN5, CLTB, CD151, PLAUR, WNT5B, ITGB1BP1, SIRT3, RNH1, CD3E, QPCT, CXCL1, SLC26A3, EGF, HEATR1, PRUNE2, FCGRT, EGR2, ITPR3, CCN2, SV2B, SELPLG, GPA33, HSPA2, EFNB2,
PTPRN2, BGN, SLCO2B1, CA10, CEACAM7, PGGHG, CLCA1, ICAM2, CCL20, KRT5, SPOCK2, EIF5A, TWF2, CLIC5, THBS1, HOPX, TM9SF3, CCND1, FABP7, ETHE1, TARP, ACOT9, IL13RA2, CDKN1A, PDLIM4,
RAB32, PIEZO1, NAMPT, AREG, MYLK, FUCA1, ALDH2, TSPAN8, MCOLN1, PF4, MSLN, COQ8A, EHF, ABHD11, IKZF1, RHOC, TMEM158, NT5E, KCNJ16, VSNL1, FPR1
